Silenced gene: SMUG1
Species: Homo sapiens
Database: CM4AI KOLF21J CRISPRi Gene Perturbation Atlas, Harmonizome

Up-regulated genes (248):
HES3, ZBTB24, PTGIR, PF4V1, SLC7A4, SCARA5, MYADML2, COX7B2, SF3A1, SPDYE6, C6orf58, GATA4, TSSK3, CRTAM, ARL4D, TESMIN, CENPVL3, PIGZ, PAPPA, MYZAP, RS1, STYXL2, CAPS, GART, OR14A2,
THY1, AIPL1, ACER1, SLC22A7, MC1R, TRIML1, SLC2A5, CXCL16, ATL2, TMEM71, SLC25A36, LRRC74A, GPRC5D, EBF1, GRAP, SHLD2, OR2A5, ZNF207, SYT15, CAVIN1, RNF225, ALDH1A1, IZUMO4, PLEKHG7, RUFY1,
SEZ6L, APOL5, SCNN1B, NUTM2A, KIDINS220, LORICRIN, DCAF8L2, TMEM45B, CLCNKA, FBXL22, DMP1, PHAX, CCDC170, UNC13C, YIPF7, CPA6, AQP6, USP49, HIC1, LILRA2, UGT1A8, SMIM31, DNAH2, NDNF, CTXND1,
GASK1B, CLRN1, TRIM7, FKBP11, CMPK2, SP9, PON1, ZNF880, ANKRD62, LTB4R, DMBX1, PKD2L1, BRD9, ALOX5AP, IFIT1B, SMIM17, SERPINB4, DEF6, STRIP2, ADAM12, POGK, PLA2G5, MCHR2, NBPF12, TRPC7,
ALKAL1, CHIT1, SLC39A5, SIAH2, MB, CHCHD2, ASB12, WDR38, SEPTIN12, TAS2R20, C8orf90, RASA4B, TMEM184A, ICAM1, POU4F2, PASD1, PDCL2, SPMIP11, GPR26, SLC26A4, PTPA, TKTL1, MUC19, CCDC25, THBS2,
CD200R1, GPR55, UNC45B, SPRR2E, FOXI2, SLC4A1, CATIP, PIH1D2, EIF2B1, THSD7B, AKAIN1, SLC34A1, PLIN1, ADCY4, DEFB105A, WNT8B, PCDHB15, PLPPR2, CLDN14, KCNK4, SSTR5, KIF5C, SET, TTLL2, SCN9A,
SERGEF, AMMECR1L, SIX2, ARHGAP40, MYRIP, CHST2, TBXT, MRPL15, ARSD, C12orf75, SMYD3, EXD1, GPAT3, ACSS1, CD300E, PTH1R, DNALI1, FAM90A1, ENTHD1, TAF5L, TDRD6, CLEC16A, NUP88, RARRES1, CLEC4D,
CALHM6, DNAJC22, SEMA3A, CPHXL2, SPMIP9, H3-7, DPEP2, SMTNL1, PTPRC, TRAPPC11, ARMH2, ESPNL, PLGLB2, CTAGE4, IFIT2, TGM1, TLE6, ADGRG1, METAP2, ATOH7, LIPC, F2RL2, GGACT, MLLT3, TLR8,
PDE6C, TRIM27, SPAG8, LRRC59, FAM240C, DLL1, SPACA9, TRIM72, ALPG, PVRIG, CDC42EP4, PARP12, ALX4, PRSS21, LRRIQ4, NPFF, RBM20, RHOXF2, PXYLP1, REC114, TAS1R2, ASCL5, SPINK1, AP3M2, C14orf132,
CXorf58, ADIPOQ, HMGXB4, MON1A, PRDM12, NLRP14, SPDYE9, GALP, MOS, PDILT, MDGA1, MNS1, ADCY2, CFAP74, PAX2, IL16, GAN, DGCR6, PLD5, GRAMD2B, TCAP, HHIPL2, C17orf113
